NOL10
Homo sapiens, CM4AI KOLF21J CRISPRi Gene Perturbation Atlas, Harmonizome

Up-regulated genes (453):
A2M, AARD, AASS, ABCA5, ABCB6, ABCC2, ABCD1, ABHD14A, ACOT12, ACOT2, ACRV1, ACY1, ADAMTS6, ADAMTS9, ADAMTSL2, ADAMTSL3, ADGRF3, ADGRG2, AFAP1L2, AFF4, AGAP1, AIF1, ALDH1A3, AMN, AMZ1,
ANAPC10, ANKEF1, ANKRD35, ANPEP, AP4B1, APOBEC3D, APOL3, ARHGEF28, ARHGEF35, ARMH2, ARMH4, ARSD, ART5, ASB6, ASGR1, ASPA, ASXL1, ATOSB, B4GALT6, BCL2L10, BCL3, BCORL1, BRCC3, BST1, BTBD16,
BTN3A3, BUD23, C14orf93, C19orf44, C1orf74, C20orf203, C2CD4C, C2orf72, C5, C6orf58, C9orf43, CA2, CACNB1, CAMK2D, CBX8, CCDC102A, CCDC102B, CCDC14, CCDC150, CCDC174, CCDC83, CCNL1, CD247, CD44, CDH23,
CDK13, CERS2, CFAP161, CFAP44, CHD7, CHDH, CHRM2, CIAO3, CIMAP3, CIROZ, CISH, CIT, CLDN19, CLIC6, CLSTN2, CMTM7, CNN3, COL15A1, COL6A3, COX10, CPA2, CPAMD8, CPXM1, CRADD, CRYZL2P-SEC16B,
CSPG5, CSRNP1, CSRP1, CUL7, CXorf65, CYB561A3, CYGB, CYS1, CYTIP, DAGLA, DCDC2B, DCLK2, DDX4, DEGS2, DGKA, DISP1, DKK3, DNAAF19, DNAJC12, DNM3, DOK1, DPEP2NB, DPP7, DPPA2, DPRX,
DQX1, DRC3, DYNLT3, E2F7, ECRG4, EEPD1, EFNB1, EIF4EBP3, ELAVL1, ENAM, ENO3, EPB41L1, EPHA5, EPHA8, EPHB1, EPHB3, ETNPPL, ETV5, ETV7, EVI2B, FAM217A, FAM53A, FAM8A1, FARS2, FASTKD3,
FBH1, FBRS, FBRSL1, FGD3, FJX1, FNDC4, FOS, FOSB, FOXJ3, FOXL2NB, FOXO3, FUBP1, FZD9, GADD45B, GARIN1B, GAS6, GDAP1L1, GM2A, GNA12, GNB3, GPR171, GPR55, GPR78, GPRASP3, GRHL3,
GRK7, GUCY2F, GXYLT1, H2AC21, H3C1, H3C7, HAPLN1, HERC1, HHAT, HLA-DRB5, HMCN1, HPD, HPS6, HPX, HSD17B2, HYDIN, IFI16, IFNAR1, IGF2BP2, IGFLR1, IL13RA1, INPP4B, ISM1, ITGB8, ITLN2,
ITPKB, KAT2B, KCNG2, KCNG3, KCNH7, KCNK10, KCNQ5, KDM3A, KDM6A, KEL, KIAA2012, KLRB1, KMT5B, KMT5C, LEPR, LHFPL2, LIN37, LIX1L, LMNTD2, LMTK1, LRP2, LRRC37A, LRRC57, LRRC8A, LRRIQ4,
LTB4R, LYPD6B, MAP7, MARCHF10, MARCHF11, MCFD2, MED18, MET, MFSD6L, MMACHC, MMP3, MTARC2, MTHFSD, MVK, MVP, MX1, MYD88, MYLK, MYMX, N4BP2L1, NAALADL1, NALCN, NECAB1, NEURL2, NF2,
NHSL1, NKAIN2, NOL3, NOL4, NOMO2, NOTUM, NPIPB11, NPNT, NPR1, NRIP3, NSUN3, NUP85, OGDHL, OR2A5, OR2A7, OR52A1, OXER1, OXGR1, OXSM, P2RY11, PACSIN1, PARP12, PARP3, PCDH15, PCDHA1,
PCDHB3, PCDHGC3, PDE12, PDE1A, PDE7B, PDGFB, PDZD11, PEAK3, PEX5L, PHEX, PI4K2B, PIK3R5, PITPNM1, PKD2L1, PLA2G3, PLBD1, PLCH2, PLEKHG6, PLXDC2, PLXNA4, PMP22, PNPLA5, PNPO, POMC, POP1,
POTEJ, PPFIA4, PPP1R36, PPP2R5B, PRCD, PRKAR2A, PROK2, PROKR1, PROX1, PRSS27, PSMB8, PSMB9, PTPN13, PURB, PYGM, RAI1, RARRES1, RASD1, RASSF1, RAVER2, RDH5, REC8, RFESD, RGPD8, RGS7BP,
RHOB, RNF139, RPRM, RRAS, RS1, RUMY3, RUMY4, RWDD2A, SACM1L, SAMSN1, SAP25, SCN1B, SCN2A, SCN4A, SENP2, SENP7, SFRP5, SFXN2, SIAH3, SIRPA, SLC10A4, SLC16A9, SLC17A9, SLC22A1, SLC22A3,
SLC22A31, SLC23A2, SLC2A4, SLC35F4, SLC47A1, SLC7A7, SLC9D1, SLITRK1, SMARCAD1, SMIM10, SMIM10L2B, SMIM12, SMIM22, SMIM3, SNX9, SPACA6, SPATA17, SPDYE12, SPDYE18, SPINK2, SPINK8, SPMIP2, SS18L1, STBD1, STK36,
STRN3, SYBU, SYT4, TAOK2, TAS2R43, TBCD, TBXA2R, TCF15, TDRD7, TEK, TESK1, TEX13B, TEX264, TGFB2, THRB, TIMMDC1, TIMP3, TLR5, TMC5, TMEM108, TMEM170B, TMEM200B, TMEM255A, TMEM45A, TMEM74,
TMEM8B, TMEM91, TMIGD2, TMIGD3, TMSB15B, TMX4, TNFRSF14, TPPP, TRIL, TRIM27, TRPC1, TRPV4, TSC22D1, TTC32, TTYH2, UBE2D4, ULK3, UPB1, UPK1B, USP18, USP51, VAMP1, VDR, VILL, VWA5B1,
WASHC5, WDR31, WDR45, WDR88, WFDC8, WNK2, WWP2, ZC3HAV1L, ZDHHC11B, ZFAND2A, ZFP2, ZFP69B, ZNF177, ZNF214, ZNF25, ZNF263, ZNF280B, ZNF438, ZNF442, ZNF516, ZNF517, ZNF554, ZNF608, ZNF613, ZNF665,
ZNF717, ZNF835, ZNF99
